Organism: Homo sapiens
Source: Harmonizome dataset LINCS L1000 CMAP Chemical Perturbation Consensus Signatures
Set type: small molecule perturbation
Association: gene-small molecule associations by differential expression of gene following small molecule perturbation
Measurement: gene expression by L1000 assay

Increased expression (216):
PHKB ZZZ3 CDYL AUTS2 PLS1 RPS24 SMC4 GSPT2 PLCB4 INTS8 MAPK1IP1L RTF1 FBXO34 SATB1 KIF2A USP32P2 MLLT3 CLDN1 ARGLU1 VAV3 USP1 ZFYVE26 BTN3A2 PRC1 MORF4L1
HERC1 MYO5C EHHADH TNS3 CSTF3 UPK3B RPL30 TCERG1 S100PBP POLD3 RPS7 DHX15 RAPGEF2 PPWD1 MAN1A2 OTUD4 PAWR IBTK VPS13C B4GALT4 RNF111 EPS15 PDGFRA KAT6B DDX46
PGM3 PAPOLA KRIT1 SRSF11 FAM20B LTN1 VPS54 CSDE1 AKAP8 SRPK1 DPYSL3 MAP2K4 BRD8 EFCAB14 TRIM24 MON2 SLC35E2B SF3A1 SMAD3 TNS1 RBM23 ATP10B LIMK2 RALBP1 STIMATE
ADGRL2 DICER1 STIL PPP1R12A GGH EHD3 NLGN4X NEMF BTN2A1 GALK2 TCFL5 LPIN2 SLC12A1 NDC80 RYR2 SRSF4 RBPJ N4BP1 CLCC1 CCND1 CEP192 HIPK1 NGLY1 RAF1 MAP3K4
DMXL2 PLA2G12A CADPS2 USP33 TTTY15 UPF3B DMXL1 UBE3A RAB11FIP2 BTN3A3 BCHE LMO7 GPSM2 ECT2 LRRC2 COL11A1 COL14A1 HMG20A AP5M1 DUT DUSP7 RTRAF BCL2L14 USO1 PTPRD
PLEK CLDN16 IL15 NPHS2 GAL3ST4 RPS15 PPM1B PHIP PTGIS MACIR CCL15 RPS14 ECM2 RPL39L BUB1B DPEP1 POLR2B HECTD4 KLHL9 IL7 RCOR1 TGOLN2 UQCRB SOS2 MLH1
PPM1A GOSR1 FAM50B PAIP2B ROR1 TOP2A CDC42EP3 CLPX ARID4A TOGARAM1 RPL39 FNBP1 RPS27 PLCL2 KCND2 ANKS1A FBXL4 DBT USP7 COPS3 ENGASE LGR4 TBC1D4 OSBPL9 MCUB
SETD1B RAD54B TLN2 OXSR1 NCOA6 C9orf40 USP32 BICC1 FBXW11 E2F8 DDX5 PHF3 SLC13A3 ANKRD46 RRM2 USP25 ZNF318 EDRF1 YES1 ZFPM2 BACE1 CMPK1 HMGXB4 NOL11 SFPQ
RNF11 CEBPD CREBBP RFC4 MAML1 LINC00667 IDO1 IPCEF1 PMAIP1 RAD17 UBE2J1 MAP9 RECK EMC2 CLINT1 USP24

Decreased expression (321):
PPP4C, H2AC13, RAC3, SLC16A6, CREB3, H2AC14, RGR, ZDHHC24, SNTA1, MXD4, TRPM8, FBXL15, SPHK1, DPM2, EYA4, GPS1, ABCD1, STK16, BCL7C, ATXN2L, PEX16, PPP1R37, OSBPL7, ZNF428, ARF5,
BCAS4, DNAJC4, FADS3, SLC7A10, MARK2, GPR68, GZMM, LYPLA2, GPX4, MGP, MRPL23, LCN1, PRRG2, FBXO2, GSN, CYB561D2, ACSM1, TOLLIP, APOE, H2AC18, ZMAT5, ABCB8, GPX1, CACNA1E, GBX2,
LFNG, CITED1, FAM90A1, PFDN6, AP4M1, ELMO3, MPDU1, PCDHA10, PAX3, SERPINA3, UBE2M, HRAS, SMPD2, ADRM1, NT5C, BBLN, MAPK3, PCDHGB6, IL17RC, CDK5, LMX1B, MYCNOS, AP5Z1, CAMK1, KCNG1,
TRMU, LBX1, BAG1, SLC2A11, GUCY1B2, ATF6B, FLAD1, AMDHD2, SNN, NPM3, TLX3, RALY, INO80B, THRAP3, PODXL2, ARHGDIG, ST3GAL4, BSG, NTN1, DISC1, IRX4, NAA10, ABHD17A, CHRNA9, COQ4,
TBX1, ZNF771, PYY, PMVK, SERHL2, PHKG1, TYMP, TSSC4, DLX6, NEUROG3, EIF5A, PRDM8, TRAF4, ST6GALNAC4, PGPEP1, TEF, FZD9, CLTB, TAOK2, RRP9, GFER, EIF4A1, NSMF, DNAJC7, TLR6,
RAB5C, ST8SIA2, SDC4, CCL24, HEYL, PRR34, SPPL2B, CXCR5, SEC14L2, CRYBA1, FOXC2, PAGE1, PRDM16, NUTF2, WNT11, AFF3, ETV2, BARX2, EFNA4, EEF1A2, NRAP, ARHGDIA, MZT2A, ZNF593, DEXI,
SCNN1D, CEND1, TMEM208, SIGLEC9, LINC01587, PSPN, MRPL12, ELOA2, GPR31, ADRA2B, NTN3, ISOC2, ACE, DDX49, MYBPC1, MTA2, SNCB, STX10, LLGL1, ANGPT2, COL9A1, CRLF1, GTF2H4, NUDT18, NFKBIA,
HOXD12, LGALS1, RAB40C, LYL1, AZGP1, PLA2G10, SLC12A4, GBA1LP, ENG, ACVRL1, SNX17, IGFLR1, NOL12, TAF10, BAIAP3, PEX5, TEX28, MAP4K2, PIERCE1, NCAPH2, MLST8, ZNF787, RELB, MB, POMC,
FASN, GHRH, PTDSS2, RNF25, CPLANE2, RHOC, GALR2, AKR7A3, POLD1, CBX8, ALX4, TMEM160, CLDN18, ANTKMT, PBXIP1, HNRNPL, ASB13, SACK1E, ZFP36L1, LMF2, RRP7A, WNT3, METRN, FSD1, ZNF385D,
ID3, ASPSCR1, PLEKHO1, SDF2L1, POR, SH3GLB2, ZNF79, CFAP410, PDCD1, PRMT7, TPRA1, MPV17, TWF2, AMHR2, ORMDL2, COX6A2, CIB1, NOS3, ECH1, OR10C1, TRMT1, HRK, NFKBIE, TFAP2B, HTR1A,
SLC16A3, LHX5, RPL13P5, FOXB1, KCNK13, EPHB4, MGMT, EMC6, SFRP5, KCNQ2, CASS4, CLSTN3, NPPC, SH3TC1, EMP3, IFI6, MSX1, DCTPP1, MNMIP1, TRABD, RRP1, GPR37L1, TIMM44, LAMC3, THOC6,
MAD1L1, ARPC4, MOB3B, ABO, CLDN9, LIMK1, HMOX1, CHPF2, MAPK4, TRMT2A, DEFA6, RHBDD3, MRPL41, BCL7A, HSPBP1, DLX4, GTF2A1, ZNF343, ACOT8, FAM215A, G6PC3, PTPA, GSTZ1, NFKB2, CADM4,
ATOH1, NOC4L, CEP131, PDAP1, FZD2, PSMD13, SURF2, SSTR5, LMBR1L, H1-1, GATB, MAPRE3, TP53AIP1, AKT2, MCRS1, HNRNPUL2, FZD8, CST6, ENDOG, TMEM143, ART1

Gene list: BRD-A80035237
